# CRCGN017_MCF10A.TP53.M_24H:E24

Organism: Homo sapiens
Source: Harmonizome dataset Carcinogenome Chemical Perturbation Carcinogenicity Signatures
Set type: small molecule perturbation
Association: gene-small molecule perturbation associations by differential expression of gene following small molecule perturbation
Measurement: gene expression by L1000 assay

sodium (e)-4-hydroxy-3-((4-sulfonatonaphthalen-1-yl)diazenyl)naphthalene-1-sulfonate 11.69 um perturbation at 24 h in MCF10A.TP53.M (Carcinogenome)

Increased expression (21):
- RBP4 (retinol binding protein 4)
- DUSP11 (dual specificity phosphatase 11)
- PLCB3 (phospholipase C beta 3)
- PDLIM1 (PDZ and LIM domain 1)
- ACAA1 (acetyl-CoA acyltransferase 1)
- FOS (Fos proto-oncogene, AP-1 transcription factor subunit)
- GARRE1 (granule associated Rac and RHOG effector 1)
- PPARG (peroxisome proliferator activated receptor gamma)
- CCNL1 (cyclin L1)
- RRP12 (ribosomal RNA processing 12 homolog)
- MEST (mesoderm specific transcript)
- ADGRL4 (adhesion G protein-coupled receptor L4)
- DNMT3A (DNA methyltransferase 3 alpha)
- FABP4 (fatty acid binding protein 4)
- C5 (complement C5)
- PRCC (proline rich mitotic checkpoint control factor)
- ITFG1 (integrin alpha FG-GAP repeat containing 1)
- MED22 (mediator complex subunit 22)
- PTPN14 (protein tyrosine phosphatase non-receptor type 14)
- IFNAR1 (interferon alpha and beta receptor subunit 1)
- UCP1 (uncoupling protein 1)

Decreased expression (14):
- CCNB2 (cyclin B2)
- CD81 (CD81 molecule)
- PRPF4 (pre-mRNA splicing tri-snRNP complex factor PRPF4)
- TM9SF3 (transmembrane 9 superfamily member 3)
- SLC7A5 (solute carrier family 7 member 5)
- RXYLT1 (ribitol xylosyltransferase 1)
- CCNB1 (cyclin B1)
- ZBTB38 (zinc finger and BTB domain containing 38)
- TOMM20 (translocase of outer mitochondrial membrane 20)
- RIOK2 (RIO kinase 2)
- UAP1 (UDP-N-acetylglucosamine pyrophosphorylase 1)
- ASXL2 (ASXL transcriptional regulator 2)
- RSRC1 (arginine and serine rich coiled-coil 1)
- CCSER2 (coiled-coil serine rich protein 2)
